Gene list: Benproperine (phosphate)_PANC-1
Species: Homo sapiens
Database: Harmonizome dataset Tahoe Therapeutics Tahoe 100M Perturbation Atlas
Description: Benproperine (phosphate) perturbation in PANC-1 cell line (Tahoe Therapeutics)
Set type: drug perturbation
Association: gene-drug perturbation associations by differential expression of gene following drug perturbation
Measurement: gene expression by RNA-seq

Increased expression (100):
THSD4 TRIO AHNAK SLC35F3 UACA ATP13A3 FMNL2 NAV2 EEPD1 UAP1 PHLDA1 QKI RAP1B ZFAND3 MYO10 TANC2 HSPA5 PTK2 PDE10A HMGA2 UBE2E2 KCNMA1 CD109 USP3 DIAPH2
EGFR ANKRD11 IGF2BP2 TFG PICALM ZEB1 ADAM17 SMURF1 PSMD14 ACTR3 HIVEP3 ELL2 PTPN14 NHSL1 UBASH3B PTPRJ DNAJB6 SLC4A7 UGCG BZW1 CMIP MED13L ITGA6 FOXJ3 YWHAQ
GRB10 SH3KBP1 DYRK1A CMSS1 RNF220 ECT2 YES1 ITPR3 UBE2G1 DHX15 CRY1 CTNNA1 BIRC3 PUM2 MEF2A SRGAP1 KRT8 MARCHF6 MAP4K4 HIPK2 RAD23B SDK1 SPAG9 CAMTA1 RYK
TM9SF3 ASAP1 LRPPRC WAC LPP OLA1 BIRC6 FAR1 CLIP4 ADGRG6 EXOC4 SNX9 ATG7 HSPG2 CTBP2 WWC2 LRRC49 NPAS2 TMEM123 ADAM9 UBE2E3 PTBP3 UBE2E1 MSN PLAU

Decreased expression (100):
- RPS16 (ribosomal protein S16)
- VIM (vimentin)
- GAPDH (glyceraldehyde-3-phosphate dehydrogenase)
- SAMD4B (sterile alpha motif domain containing 4B)
- AKAP12 (A-kinase anchoring protein 12)
- HSP90B1 (heat shock protein 90 beta family member 1)
- ERRFI1 (ERBB receptor feedback inhibitor 1)
- PABPC1 (poly(A) binding protein cytoplasmic 1)
- PTMA (prothymosin alpha)
- TXNRD1 (thioredoxin reductase 1)
- RPLP2 (ribosomal protein lateral stalk subunit P2)
- FBL (fibrillarin rRNA 2'-O-methyltransferase)
- RPS2 (ribosomal protein S2)
- KTN1 (kinectin 1)
- SFTPA2 (surfactant protein A2)
- SMAD3 (SMAD family member 3)
- P4HA1 (prolyl 4-hydroxylase subunit alpha 1)
- FTL (ferritin light chain)
- RPLP1 (ribosomal protein lateral stalk subunit P1)
- WWTR1 (WW domain containing transcription regulator 1)
- RPS8 (ribosomal protein S8)
- SCD (stearoyl-CoA desaturase)
- ACTN4 (actinin alpha 4)
- EIF1 (eukaryotic translation initiation factor 1)
- GCNT2 (glucosaminyl (N-acetyl) transferase 2 (I blood group))
- VMP1 (vacuole membrane protein 1)
- RPS12 (ribosomal protein S12)
- SQSTM1 (sequestosome 1)
- JMJD1C (jumonji domain containing 1C)
- RPS3 (ribosomal protein S3)
- BRD2 (bromodomain containing 2)
- ANXA2 (annexin A2)
- ARRDC3 (arrestin domain containing 3)
- CSNK1A1 (casein kinase 1 alpha 1)
- PITPNC1 (phosphatidylinositol transfer protein cytoplasmic 1)
- ACTG1 (actin gamma 1)
- MYH9 (myosin heavy chain 9)
- B2M (beta-2-microglobulin)
- RPL37A (ribosomal protein L37a)
- CDK19 (cyclin dependent kinase 19)
- S100A6 (S100 calcium binding protein A6)
- NPM1 (nucleophosmin 1)
- TBC1D8 (TBC1 domain family member 8)
- CENPF (centromere protein F)
- NFE2L2 (NFE2 like bZIP transcription factor 2)
- MED29 (mediator complex subunit 29)
- POLR2A (RNA polymerase II subunit A)
- TAF1D (TATA-box binding protein associated factor, RNA polymerase I subunit D)
- NUCKS1 (nuclear casein kinase and cyclin dependent kinase substrate 1)
- RPS13 (ribosomal protein S13)
- LMNA (lamin A/C)
- ZFP36 (ZFP36 zinc finger CCCH-type)
- DSCAM (DS cell adhesion molecule)
- CARS1 (cysteinyl-tRNA synthetase 1)
- RPL28 (ribosomal protein L28)
- RPL7 (ribosomal protein L7)
- ATXN1 (ataxin 1)
- SEPTIN9 (septin 9)
- NAP1L1 (nucleosome assembly protein 1 like 1)
- IGF2BP3 (insulin like growth factor 2 mRNA binding protein 3)
- TAF15 (TATA-box binding protein associated factor 15)
- KDM2A (lysine demethylase 2A)
- MYOF (myoferlin)
- AP2B1 (adaptor related protein complex 2 subunit beta 1)
- MORF4L2 (mortality factor 4 like 2)
- GOLGB1 (golgin B1)
- RPS6 (ribosomal protein S6)
- SUPT5H (SPT5 homolog, DSIF elongation factor subunit)
- HNRNPL (heterogeneous nuclear ribonucleoprotein L)
- NUP98 (nucleoporin 98 and 96 precursor)
- FBXO17 (F-box protein 17)
- HERC4 (HECT and RLD domain containing E3 ubiquitin protein ligase 4)
- EIF3K (eukaryotic translation initiation factor 3 subunit K)
- APLP2 (amyloid beta precursor like protein 2)
- RPL12 (ribosomal protein L12)
- SET (SET nuclear proto-oncogene)
- PLOD2 (procollagen-lysine,2-oxoglutarate 5-dioxygenase 2)
- RPLP0 (ribosomal protein lateral stalk subunit P0)
- HSPA9 (heat shock protein family A (Hsp70) member 9)
- RPL36A (ribosomal protein L36a)
- RPL26 (ribosomal protein L26)
- THOC2 (THO complex subunit 2)
- ARL6IP1 (ARL6 interacting reticulophagy regulator 1)
- ARHGEF12 (Rho guanine nucleotide exchange factor 12)
- STAT3 (signal transducer and activator of transcription 3)
- RACK1 (receptor for activated C kinase 1)
- SMYD3 (SET and MYND domain containing 3)
- MAP3K10 (mitogen-activated protein kinase kinase kinase 10)
- ANGPTL4 (angiopoietin like 4)
- WNK1 (WNK lysine deficient protein kinase 1)
- PLEKHG2 (pleckstrin homology and RhoGEF domain containing G2)
- CANX (calnexin)
- MKI67 (marker of proliferation Ki-67)
- UBC (ubiquitin C)
- ASNS (asparagine synthetase (glutamine-hydrolyzing))
- RPL38 (ribosomal protein L38)
- AKAP9 (A-kinase anchoring protein 9)
- RPL11 (ribosomal protein L11)
- PRRC2C (proline rich coiled-coil 2C)
- ASPH (aspartate beta-hydroxylase)
